Organism: Homo sapiens
Source: Harmonizome dataset CM4AI KOLF21J CRISPRi Gene Perturbation Atlas
Set type: gene perturbation
Association: gene-gene perturbation associations by differential expression of gene A following perturbation of gene B
Measurement: gene expression by RNA-seq

Increased expression (225):
ITK, RXFP1, IGFL3, PRELP, NDST4, EPPIN, PCDHB7, PRODH2, TM4SF1, TCHH, GSTM5, AKR7L, FAM180A, PCDHB13, MAP1LC3C, KLHL31, PCDHA5, LIPJ, SLC22A11, ENPP3, NAPSA, TXLNB, SLC5A8, ZNF560, AADACL4,
C8orf74, TREML1, GALR2, KLLN, ETV2, LOC105378220, TMEM132C, FAM9C, CCDC83, CACUL1, GMFG, GUCY2F, HBA1, HSD3B2, LRG1, RSPO3, TNFSF13, REN, SLC39A5, CA9, NOTUM, F7, WFDC12, ERVFRD-1, LOC124909439,
PMIS2, MYOCOS, ANGPTL8, PHF24, DDC, CLDN14, AANAT, VN1R1, VN1R2, ADGRG3, GK3, TBXT, CIMIP2A, PRR20G, FAM240C, SMIM45, OR52P1, MINDY4B, DNAAF6, NFILZ, GARIN1A, SPACDR, LDB3, SPI1, RNF183,
TMEM119, FGFBP1, STARD6, ZAN, TPTE, TLR8, ZNF575, CYP3A4, MAG, SDR16C5, TRMT1L, DUSP4, STMN4, FRG2C, FIMP1, PKD2L1, MUSTN1, MYPN, SPATA25, F5, GATA5, WNT11, CD22, HRCT1, MYF6,
CCNI2, BRDT, SOSTDC1, GRIN1, OR4D1, IGLL1, ZNF541, LRRC43, FNDC9, OR1B1, PDCD1, PLA2G4E, KLK7, STAB1, ALAS2, NKX6-2, PCDHGB1, INTS12, ANKRD55, FIBIN, SST, CYP24A1, LYL1, P2RX6, ISL2,
ZCCHC12, KISS1, CYS1, CHST3, HSD17B13, CHIT1, GSTT2B, KLHL1, BPIFB1, CALHM3, HK3, SLC11A1, TM4SF19, AGR2, ASCL2, LRRC74A, CD8B, BIN2, CLCNKA, NPY2R, SERPINB2, CDC25C, IFNE, TMEM86A, SLC38A11,
MB, GPR17, PDK4, CFP, OR14A2, NPAS4, CNGB1, HHIPL2, FITM1, LMX1A, ALOX15B, ANKRD31, SUN5, OPALIN, GBX2, NTSR1, ACKR2, MMP26, AIFM2, ILDR2, BCAT1, UBAP2, DYNC1LI2, PCSK9, SLC52A3,
BAZ2A, MAPK8IP3, ADK, INPP5A, NAGS, SMIM36, RP9, GPX2, CD82, SLC66A3, SYNJ2BP, HS3ST4, CHMP1A, ADAT1, WDR35, SNORC, SEC14L2, HNRNPK, OSBPL3, MED17, ASH1L, SHFL, CCDC88C, RAB5B, CADPS2,
NBPF12, PLAT, CAMK4, RFK, SLC7A1, MARVELD3, SRCAP, CDH11, MSL2, SLC25A44, CFAP210, MYO9A, SV2B, MAGOH, IL1RAPL1, PPP6R2, MBNL2, CALB2, HERC4, MPP7, TBL3, NDUFS1, UQCRH, TCHP, LSR

Decreased expression (142):
FXYD3 DDT BAIAP3 SHC3 RGS11 U2AF1 RAB42 TFPI SPMIP4 INAFM1 CFAP45 RGS22 NCR3LG1 SERPIND1 TGM6 SOX15 RUMY4 TDRD1 TSC22D3 RERGL CXCL1 KCNRG PSORS1C2 SFXN3 MRPL53
RRH IL1A TAS1R1 SEPTIN4 GRAMD2A CPLANE2 TERB1 SPATA16 MUCL3 PVALEF H3C13 SAFB SMPD3 TMEM255A LRRC26 RGS8 GNGT2 TMPRSS6 PCDHA13 APOBEC3F RHCE ZNF274 CYP3A5 ZNF225 LCN12
GPR34 SDS EIF4E1B ENPP2 VAMP8 DIDO1 ZNF581 RBFOX3 BORCS6 TMC5 NTF3 DNASE2 MBD6 ZBTB47 TBC1D12 PLP2 HAUS6 ATAD1 SKIL ALDH6A1 PKP3 GOLGA6L10 ANKEF1 LIME1 UNC13B
STBD1 TTLL11 TROAP NCKAP1 OSGEP HLA-F TRIM25 C19orf18 SLC50A1 PCOLCE2 SAP30L GLB1L3 ZNF763 WFDC10B TSEN54 STAT5A CXCL17 PANX2 SCARF2 UBXN1 SUGT1 IMP4 BRD9 CDC50A HMOX1
SRGAP2 PRR14 TMEM45A TXNDC11 USP8 SP4 PILRB CHRDL1 BACC1 UGCG RAC1 TMEM106C PGRMC2 ZFAND2B FAR2 AGBL3 TMEM132B RELL2 NPM3 LYG1 ZNF524 KCNJ13 PITPNC1 ALG1L2 TRIL
NFE2L1 ADAM28 SERTAD1 HNRNPA1 S100A6 TLN2 GSE1 KLC3 SNRPD3 UBE2E2 KBTBD8 ZNF561 KPNA5 TPRKB NDC80 SREBF1 LAMP1

Set: FAM72D
family with sequence similarity 72, member D.  (NCBI Entrez Gene Database, 728833)
